Organism: Homo sapiens
Source: Enrichr library LINCS L1000 Chem Pert
Set type: genes differentially expressed after treatment with a drug or compound
Resource: https://clue.io/

Up-regulated or higher (49):
- RGS2 (regulator of G protein signaling 2)
- TLR4 (toll like receptor 4)
- ADA2 (adenosine deaminase 2)
- RGS4 (regulator of G protein signaling 4)
- SFTPC (surfactant protein C)
- AKR1C1 (aldo-keto reductase family 1 member C1)
- CHORDC1 (cysteine and histidine rich domain containing 1)
- AQP9 (aquaporin 9)
- HEBP1 (heme binding protein 1)
- CLDN10 (claudin 10)
- FLRT3 (fibronectin leucine rich transmembrane protein 3)
- RPS11 (ribosomal protein S11)
- JMJD6 (jumonji domain containing 6, arginine demethylase and lysine hydroxylase)
- NOTCH1 (notch receptor 1)
- WDR7 (WD repeat domain 7)
- HSPD1 (heat shock protein family D (Hsp60) member 1)
- AKR1C2 (aldo-keto reductase family 1 member C2)
- HSPE1 (heat shock protein family E (Hsp10) member 1)
- DNAJB1 (DnaJ heat shock protein family (Hsp40) member B1)
- BAG3 (BAG cochaperone 3)
- HSPA8 (heat shock protein family A (Hsp70) member 8)
- LIMCH1 (LIM and calponin homology domains 1)
- HSPH1 (heat shock protein family H (Hsp110) member 1)
- NEBL (nebulette)
- AXIN1 (axin 1)
- SLC2A3 (solute carrier family 2 member 3)
- SPR (sepiapterin reductase)
- SFTPB (surfactant protein B)
- SFTPA2 (surfactant protein A2)
- CASP7 (caspase 7)
- TSPYL5 (TSPY like 5)
- HSP90AB1 (heat shock protein 90 alpha family class B member 1)
- FASN (fatty acid synthase)
- TREM1 (triggering receptor expressed on myeloid cells 1)
- FCHO1 (FCH and mu domain containing endocytic adaptor 1)
- DDIT4 (DNA damage inducible transcript 4)
- CES1 (carboxylesterase 1)
- PLBD1 (phospholipase B domain containing 1)
- CFB (complement factor B)
- NEAT1 (nuclear paraspeckle assembly transcript 1)
- FBP1 (fructose-bisphosphatase 1)
- NRIP3 (nuclear receptor interacting protein 3)
- DNAJB2 (DnaJ heat shock protein family (Hsp40) member B2)
- HMOX1 (heme oxygenase 1)
- EFEMP1 (EGF-like fibulin extracellular matrix protein 1)
- FCN1 (ficolin 1)
- DNAJB4 (DnaJ heat shock protein family (Hsp40) member B4)
- TUSC3 (tumor suppressor candidate 3)
- HSPA6 (heat shock protein family A (Hsp70) member 6)

Down-regulated or lower (40):
- PERP (p53 apoptosis effector related to PMP22)
- GNG11 (G protein subunit gamma 11)
- ID4 (inhibitor of DNA binding 4)
- IER3 (immediate early response 3)
- PSPH (phosphoserine phosphatase)
- NT5E (5'-nucleotidase ecto)
- PTGDS (prostaglandin D2 synthase)
- GALNT3 (polypeptide N-acetylgalactosaminyltransferase 3)
- APOD (apolipoprotein D)
- IGF2BP3 (insulin like growth factor 2 mRNA binding protein 3)
- TXNIP (thioredoxin interacting protein)
- GPX1 (glutathione peroxidase 1)
- AREG (amphiregulin)
- WT1 (WT1 transcription factor)
- GPRC5B (G protein-coupled receptor class C group 5 member B)
- SRPX (sushi repeat containing protein X-linked)
- HES1 (hes family bHLH transcription factor 1)
- SFRP1 (secreted frizzled related protein 1)
- MYBL1 (MYB proto-oncogene like 1)
- TSPAN8 (tetraspanin 8)
- TFPI2 (tissue factor pathway inhibitor 2)
- MAFF (MAF bZIP transcription factor F)
- HDAC9 (histone deacetylase 9)
- CCND2 (cyclin D2)
- ECM1 (extracellular matrix protein 1)
- ARL4C (ARF like GTPase 4C)
- NFKBIA (NFKB inhibitor alpha)
- ANXA3 (annexin A3)
- LAMA3 (laminin subunit alpha 3)
- GPM6A (glycoprotein M6A)
- S100P (S100 calcium binding protein P)
- IFI16 (interferon gamma inducible protein 16)
- VGLL4 (vestigial like family member 4)
- ST6GALNAC2 (ST6 N-acetylgalactosaminide alpha-2,6-sialyltransferase 2)
- TMEM158 (transmembrane protein 158)
- DKK1 (dickkopf Wnt signaling pathway inhibitor 1)
- F2RL1 (F2R like trypsin receptor 1)
- TIPARP (TCDD inducible poly(ADP-ribose) polymerase)
- NRN1 (neuritin 1)
- EDN1 (endothelin 1)

Set: LJP006 HS578T 3H-radicicol-1.11
